Organism: Homo sapiens
Source: Harmonizome dataset CM4AI KOLF21J CRISPRi Gene Perturbation Atlas
Set type: gene perturbation
Association: gene-gene perturbation associations by differential expression of gene A following perturbation of gene B
Measurement: gene expression by RNA-seq

Increased expression (465):
CAV1, FUT1, FAM131A, POLR1D, MEF2B, ANGPTL4, XKR8, THSD7A, SLC22A17, CRISPLD2, CROT, THBS2, PTDSS2, SEC16A, KLHDC7A, CA10, TMCO6, POLR3B, ZBTB9, ZNF500, TMEM25, SLC26A6, ZCWPW1, PTGDS, CDNF,
ZCCHC8, SLC9B2, STOX1, PRRG2, ERI1, NSDHL, ERVK3-1, CYB561A3, IFI30, NBPF26, CLMN, DHX37, H2AC16, HLA-DRB1, FOXL2NB, SRRD, GJB7, LRATD1, SRCIN1, PCGF5, CENPT, CAND2, CDON, ASIC2, SLC66A3,
VPS50, GOPC, ZNF665, NAPA, HYPK, AGFG2, GPR108, HES3, PROKR1, SOX14, USF1, MICALL2, ZNF468, CAPS, IL6ST, CAMSAP3, ELL, RXFP1, ADGRE5, MADD, IKBKE, C5orf63, EHD2, OTUD6A, CCDC144A,
PCDHB4, TIRAP, ELMO2, PKP3, MYBPC2, ZNF696, NECAP2, LZTFL1, CHD2, PLEKHB1, TGFBI, MTERF2, SLC39A5, HAUS7, SLC38A12, TTLL7, CRY2, SLC2A11, CACNB3, ZSCAN26, RLN2, CA14, BMP8B, SIRT3, DCP1B,
FAM86B1, IQCE, DUSP15, COLGALT2, KBTBD6, REPS2, TMEM198, SH3BP5L, SLC22A13, PDZK1, APOA2, MEF2D, PLK3, PCGF1, EML5, MED18, AKR1C1, RGPD8, MMD2, ANO2, APOBEC3G, NOMO1, FMO5, MNMIP1, ZNF221,
PLEKHA2, PUS10, POMGNT2, LMNTD1, ATG5, IGSF22, BEST1, PTK2B, CDKL2, SH3BP2, SMTNL1, RASD1, RAB38, VASN, TPRG1L, CLDN14, C2orf72, NFASC, CARMIL3, BRME1, DMAC1, IRAG1, NPIPB2, H4C4, LINC02798,
TMT1A, CFAP144, MATCAP2, TMEM268, H2BC9, PCDHGA9, ELFN2, RUSF1, VSIR, SEPTIN1, MIGA2, DIPK1B, TRMO, WDCP, DRC4, KDELR1, SYCP2, SLC22A10, ZCWPW2, ZRANB3, PITPNM1, PTEN, CTBS, LIPI, ACOT6,
GUCA1A, ITPRID2, TIPARP, RBM11, CRTC2, CD4, ENPP6, ENPP4, C19orf73, PLEKHG6, MEI4, SIX1, LCMT2, SCRG1, IL1RAPL2, C1QL3, MYOT, OPLAH, UTS2, RNF103, MON1B, PGA5, SAMD10, HID1, C1QL1,
RANBP6, MYH15, IFIT3, LCAT, SERTAD3, THPO, BBS1, ARHGAP4, CDK5, FBXW12, IAPP, PLEK2, PROCR, MCAM, CNKSR1, CACTIN, AHR, EVA1A, EVA1B, LYG2, DAPK2, STK16, RIMS2, WFDC3, CCDC22,
CCDC24, WDR3, PFKL, CASP8AP2, TP53I13, TMEM201, TAC4, KDM4D, COPS7A, ZFAND2B, SLC14A2, KLHL27, FHAD1, SVIP, DOC2B, LAD1, SERPIND1, C11orf68, RAB39B, IL12A, PCDHGB7, SPTBN2, TUBA8, RAB40B, CUEDC1,
IGFBP5, CLIC1, ZSCAN1, VILL, GNA11, KRT7, TMEM54, CAGE1, ITGA2B, CDC42EP2, SPRYD4, NOTCH4, IFT46, GLDN, LDLRAD2, KCTD17, GPC1, ANKDD1B, DENND2D, NKAIN2, GSDMD, HLA-DQB1, PSMB6, TAP2, SNAP91,
SMPD3, PDE11A, IL18RAP, FBXO15, CKMT1A, SLC38A8, NCOA6, C8orf58, SNCG, GRIN3A, TIPE1, NRIP3, IL15, ZDHHC23, ISL1, CCDC180, MDGA1, ZNF844, B9D2, NFKBIE, PLAC1, CHST13, MORN1, PLD1, KBTBD8,
LRRC17, CFAP47, TECPR1, NRG2, MSH4, MFNG, ZBED8, RASGRF1, MEIG1, CYP2C19, FSTL3, TPH2, SNAI1, FAM110D, ALDH1A2, SAP25, TTC38, MSRB3, OTX1, IRAK1, SLIT1, NLRP7, SCTR, DBP, AXIN2,
SLC22A5, DEF8, SCN3B, METTL24, UPP2, FZD4, ABCA1, ABHD4, BRPF1, NTSR1, DNAJC28, OVCH1, ACSM1, DPYSL4, DPYSL5, ZNF35, SSH3, ADAMTS8, RGN, SETD6, EYA2, PAOX, MAP3K8, SLC27A6, NPL,
ARPC2, HNRNPUL1, USP10, DNTTIP2, AIMP2, RPL34, TTLL5, PABPC1, DDX50, PSEN1, PLCL2, TERF2, ZNF518B, BNIP2, CLDN4, FN3KRP, TMEM255B, NNAT, LFNG, GALE, TSLIG3C, PSMB9, LRRC14, ZNF461, ARMCX5,
HACL1, WDR73, PCDHB2, ZNF280B, GLYATL1, ACP1, NDUFS2, FUT9, BRIP1, RPS19, PPP2R2A, AHCTF1, DTNA, PITPNM2, SMIM3, GLRX2, VPS26C, SCAF4, ZC3H4, FRRS1, BCL6B, ACTR8, KLF6, ZFP36L1, INAFM2,
SLC38A2, PCDHA12, KRABD2, CSKMT, TMEM51, GPAA1, DCLRE1A, RASAL1, KIF5A, GRSF1, TRMT112, MAST4, CDK2AP1, CBL, STK17A, ARPC4, ZNF675, TAX1BP1, SERBP1, NMRK2, LSG1, PCNX2, MAP2K7, UHRF2, DSG2,
MIS18A, FAM91A1, RALGAPA2, GNPAT, DKC1, CCDC88C, KRT18, ING3, MYLK4, DTX1, ZNF630, ZNF341, ZNF177, SUCLA2, RPLP1, SORBS1, LRP1, GANAB, RPL22, SYPL1, ZNF684, PLXNB2, COL4A5, RPS21, PPWD1,
PHACTR4, PTN, NDUFA6, NUP50, WDR35, RPS8, NEMP1, SRSF1, FXR1, NELFB, TRNT1, STX18, ITSN2, MEAF6, DUSP6

Decreased expression (314):
NUSAP1, NUP43, MYO5C, PLEKHA8, NSMCE4A, TTI1, DEPDC1, TIMM8B, TRMT10C, PLPP5, TESMIN, EEIG1, PLCB3, IFRD1, RSU1, EPN1, NDUFAF5, ZNF655, CDKL5, DCAF11, DNTTIP1, BORCS5, TAF7, GIT1, VSIG10,
ADA, DPY19L1, KIF23, GOLT1B, DGKB, RNMT, ZNF426, AP1M2, WDR5, TOX, KIF1A, FAM110B, USP25, GABRA3, KCTD13, CYTH1, SUPT6H, IRF2BPL, CD47, SYNRG, NEK1, ANXA11, IBTK, ANKS1B, NUP54,
MEF2A, CAMKK2, VAV3, PCCB, TNS3, MT1X, TMEM181, ARMC9, AKR1B1, DNASE1, SLC16A1, ARMC8, FASTKD4, ACTR10, MCUB, IPO5, CSRP2, ILKAP, PLK1, GPR160, SNW1, PURB, EFCAB11, ITSN1, ELAC2,
CTBP2, CMTM6, TIMM9, TMEM33, MARF1, COL6A2, CLPP, ACVR2A, CCNB1IP1, KLHL8, CRYGD, CHMP3, FADS1, PDE10A, RASSF2, SLC6A8, ATP6V0D1, WRAP53, ETV5, CELSR1, GTPBP3, SNX11, ORMDL3, ZNF568, GRM8,
TMED10, ATP9A, RHOQ, TMEM9B, ZNF852, NMNAT2, ARFGAP2, CHMP7, ARL6, CAVIN1, WASHC2A, FBXO5, NOAZFP, YPEL3, KATNIP, TMLHE, ZMYM3, CASTOR2, TLCD3A, QTGAL, MED11, LOC122455342, H2BC15, SLC35F6, EAF1,
TNFSF12, MARCHF8, PGAP4, ZNF182, ZNF607, NQO1, SUV39H2, BRSK2, ARHGEF19, MGAT1, GLRX, SCO2, AP4E1, ZNF576, ZNF385A, GAK, TRIP6, ARL17A, CYP27C1, ARHGAP10, SOCS1, CNPY3, SECISBP2L, RPA2, IFNAR1,
RNF166, MEF2C, ZNF664, NAA60, WDR83, PTCHD1, FOXK1, TMEM42, NBPF12, ZNF585A, HEY2, SEMA4C, BET1L, CARD19, RIMOC1, KICS2, H3C11, MTNAP1, MRFAP1L2, APOLD1, SLC9A6, PLEKHG1, COL4A4, PIGQ, PRKAG2,
E2F1, ATP6AP1, PTPRU, STAC, COL1A1, RTKN, FAM162B, DTX3, ZNF20, RUNX2, POFUT4, AMDHD2, B3GAT3, STON2, HDAC1, ARNT2, RAD51C, PBK, MIEF1, SWSAP1, FOXJ2, ZKSCAN5, NAP1L3, TARBP1, MFN2,
IFT38, PDGFD, FAM227A, FAM227B, KIF26B, NR2E3, PAQR7, HLA-E, POLR3F, SERINC2, ARL2BP, TMEM185B, ERCC6, DHRS13, TSPAN15, FAM149A, XRCC1, USE1, PDSS1, PSMB8, PDP1, NUMBL, LRP4, AGGF1, SPATA1,
PSKH1, ZNF420, NRIP1, SHARPIN, SPRED3, FAHD2B, TEAD3, SRD5A3, MYO1F, CENPM, ARSK, METTL22, MTA2, NDUFB3, COQ2, TMEM39B, RXRA, GPD1L, RPGR, ZNF266, MPP2, SCAP, MRPL24, EIF1AD, B3GNT5,
CMTR2, KAT5, CCDC80, MAFG, TTC39B, CBLC, GPRC5B, GATM, B3GALT5, SIRT6, SDC3, VEGFB, MTERF3, SLC16A9, SEC61A2, TMED1, ZDHHC2, SNX1, CDCP1, MLYCD, EED, PLPPR5, TSLIG2, MCM9, WASHC5,
NUP188, LOC124904942, SH3GLB2, RGMB, POLDIP3, PEX3, TMEM14A, IFRD2, ME1, CENPB, DTX2, GEMIN7, CEP44, RRP7A, VANGL1, SPATA24, ZNF282, RBM19, NETO2, BUB1, POP5, RPS6KA3, GEMIN5, ATM, FAAP20,
TRIM6, PWP1, RAB34, CCNI, HIKESHI, UBA6, BAZ2A, PCBP3, LSR, PRPF40B, NEO1, SEMA5A, DEPDC1B, DENND5A

Set: BMS1
BMS1 ribosome biogenesis factor. This gene likely encodes a ribosome assembly protein. A similar protein in yeast functions in 35S-rRNA processing, which includes a series of cleavage steps critical for formation of 40S ribosomes. Related pseudogenes exist on chromosomes 2, 9, 10, 15, 16, and 22.[provided by RefSeq, Mar 2009] (NCBI Entrez Gene Database, 9790)
